Set: BRD-A11678676_-666_MCF7_24.0_h_10.0_um
Species: Homo sapiens
Database: Harmonizome dataset LINCS L1000 CMAP Signatures of Differentially Expressed Genes for Small Molecules
Set type: small molecule perturbation
Association: gene-small molecule associations by differential expression of gene following small molecule perturbation
Measurement: gene expression by L1000 assay

Increased expression (37):
- H2BC21 (H2B clustered histone 21)
- ANXA4 (annexin A4)
- HMGCS1 (3-hydroxy-3-methylglutaryl-CoA synthase 1)
- IER5 (immediate early response 5)
- KLF6 (KLF transcription factor 6)
- DPYSL3 (dihydropyrimidinase like 3)
- 1060P11.3
- KRT20 (keratin 20)
- CD9 (CD9 molecule)
- YPEL5 (yippee like 5)
- CXADR (CXADR cell adhesion molecule)
- SH3BGRL (SH3 domain binding glutamate rich protein like)
- MSMO1 (methylsterol monooxygenase 1)
- SELENOP (selenoprotein P)
- MEIS1 (Meis homeobox 1)
- CD44 (CD44 molecule (IN blood group))
- RAB40B (RAB40B, member RAS oncogene family)
- DKK3 (dickkopf Wnt signaling pathway inhibitor 3)
- ACKR3 (atypical chemokine receptor 3)
- PRUNE2 (prune homolog 2 with BCH domain)
- CLCA4 (chloride channel accessory 4)
- MAFF (MAF bZIP transcription factor F)
- LOC100505650
- DLK1 (delta like non-canonical Notch ligand 1)
- PLCB4 (phospholipase C beta 4)
- MXI1 (MAX interactor 1, dimerization protein)
- CAMK2N1 (calcium/calmodulin dependent protein kinase II inhibitor 1)
- GSN (gelsolin)
- DEPTOR (DEP domain containing MTOR interacting protein)
- VPS28 (VPS28 subunit of ESCRT-I)
- SPRY2 (sprouty RTK signaling antagonist 2)
- GSTM3 (glutathione S-transferase mu 3)
- MAP7 (microtubule associated protein 7)
- BEX4 (brain expressed X-linked 4)
- NDRG1 (N-myc downstream regulated 1)
- AREG (amphiregulin)
- VNN1 (vanin 1)

Decreased expression (30):
ANP32E, AURKA, BIRC5, BUB1, CA12, CCNA2, CD14, CDC20, CDKN3, CENPA, CENPF, COTL1, DEPDC1, DLD, DLGAP5, IFI30, IGFBP6, KIF20A, KIF2C, METRN, NIBAN1, NQO1, ODC1, PHGDH, PLK1,
PTGES, SPAG5, SUV39H1, TPX2, UBE2S
